LJP005 HCC515 24H-pelitinib-1.11
Homo sapiens, Enrichr library LINCS L1000 Chem Pert

Set type: genes differentially expressed after treatment with a drug or compound
Resource: https://clue.io/

Up-regulated or higher (91):
PLCB1, SH3YL1, S100P, NNMT, USP6NL, TTC39A, CHAC1, THBS4, CLU, TNFSF13, PLXNB2, SEL1L3, FARP1, CARS1, TRIB3, ASS1, CHI3L1, LCN2, F13A1, XPOT, FOLR1, VAT1, NPIPA1, CCNG2, ABAT,
LRRC8D, KRCC1, PSAT1, TARP, TCTA, SPOCK1, AMACR, MME, PSCA, SERPINA1, RELB, RRAGC, CFB, ALOX5, APOD, CLEC7A, HMOX1, AKR1C2, CD24, HTATIP2, TACSTD2, TPD52L1, PENK, SNHG32, NUPR1,
DDIT3, DDX17, ENPP2, RPS6KA2, GLUL, SLC15A2, PROM1, ATF4, PDGFC, DSTN, CTSB, TSPAN1, C6orf62, NEBL, YARS1, PPL, SARS1, HERPUD1, SCNN1A, PLCB4, STC2, CRIP1, AARS1, SLC7A11, TRPS1,
H2AC6, ASNS, PCK2, ERAP2, CBS, CAPN1, SHMT2, VDAC1, PLBD1, NEAT1, PKD1P1, MUC1, AKR1C1, MTSS1, TSC22D3, AUTS2

Down-regulated or lower (110):
CCL2, MCM3, SPARCL1, PDGFRA, BUB1, CCNA2, TYRP1, H2AX, DNAJC9, FANCI, ASF1B, CDK1, FEN1, NUP107, PLAC8, CTNNAL1, VRK1, ENC1, ADAM19, CNN3, CCNE2, MAD2L1, MCM2, RFC4, CCL20,
TIMELESS, ZWINT, RAD51AP1, CDCA4, MYBL1, IL1R2, S100A7, MCM6, DDX3Y, MYC, CDC6, ARL4C, PLAT, IGFBP5, TRIP13, GMNN, TYMS, CENPU, CTNND1, POLE2, ATAD2, DHFR, STMN1, NASP, RRM2,
CCND1, CCND2, HAT1, MCM5, PPIF, GINS2, HELLS, TUBA4A, MCM10, SNRPB, ADORA2B, PBK, SLC16A3, MCM7, SRSF7, CAV1, PCLAF, COL13A1, MELK, PRPS2, RFC3, TUBB4B, MCM4, HNRNPAB, TMPO,
C7, CSE1L, LAPTM4B, FOSL1, ASPH, THBS1, TK1, NCAPG2, SMC2, DTL, CYCS, CXCL8, IFI16, NCAPG, HSPA2, TFRC, BTG3, AKAP12, NOP56, EIF1AY, TOP2A, TNC, SUV39H1, DUSP6, ITM2C,
PCNA, LIG1, UGCG, SHCBP1, CDK2, SPC25, SPON1, PRC1, LIF, GINS1
